# ZNF79

Organism: Homo sapiens
Source: CM4AI KOLF21J CRISPRi Gene Perturbation Atlas, Harmonizome

Up-regulated genes (214):
GP1BB, TAS1R1, NPPB, CPSF4L, ZNF581, PTGER4, PLXNB3, DUSP29, SPDEF, PCDHAC2, GLYAT, GOLGA8K, ADGRD1, RASSF10, AMBRA1, TRIM60, GC, NRGN, OR5H6, FCGR2A, RAB35, LY6K, TAS2R5, TMEM88, TECR,
ROPN1B, PLPP4, FBXO16, TGM6, ALOX15B, DLK2, LITAFD, TMEM70, LOC124901449, SLC36A2, GASK1B, CBR1, UBL3, SPRR2E, KCNN4, TMIGD2, FAM135B, MMP12, OXGR1, PCDHGB1, FSCN2, CLEC7A, FAM209A, CASP4, NTN5,
DNAL4, PRICKLE4, STMN4, IRF5, GRAP2, FGR, SLC25A11, TULP4, SPATA9, DNAI7, PRG3, TBX3, NYAP2, SLC26A4, MMP10, OR8G5, GOLGA6C, COLEC10, ACE2, CALCA, SH3YL1, COL11A2, TPTE, AMER3, CASP5,
LOC124900192, TNFSF15, HEPN1, SNAI2, PPP1R3A, LAT, SASH3, KLF5, MAP3K2, ABCC11, CHRNB3, ZACN, LIPN, CDH13, CCDC187, ZNF593OS, HPR, VAX2, AHSG, SH3BP1, CRIPTO, CLEC20A, CSNK2A3, NOG, KLHDC4,
SPHK2, PCDHGC4, ABCC9, URAD, SOS1, MYOC, MC5R, FAM237B, ZCCHC12, TCERG1L, TLR2, PNOC, ITGAE, LRCH1, HLF, PROX2, GTSF1, STAC3, ACTA1, FCRLB, RAP2B, GGT6, NPIPB9, CHTF8, ETV2,
NT5DC4, COL5A2, TAS2R3, CCDC17, CYP2C19, EDDM3A, FCN1, OLIG1, CEP70, NUDT19, SPNS3, PARP3, GATA4, ANXA1, PPEF2, ABCG2, NTRK1, GREM1, DUSP13B, TEX35, ADGB, MGAT4D, EPGN, ZNF703, ENTPD3,
FREY1, FYB1, LAMP3, GBP4, TCP11, CYP2D6, ZSWIM3, VWF, HBA2, LRRTM2, LRRTM1, SERPINB11, OR2A1, MYH15, CBLN2, BARX2, IL1R2, FASTKD3, BTBD19, TMCO2, TEKT4, SGPP2, DDTL, CAMK2A, EDAR,
C1QL2, H2BK1, MEIOSIN, NHERF4, DESI1, NPAP1, SERTM2, SIX1, ASTE1, CLRN2, FKBP1C, GPR75, GPR12, SOWAHB, CYLC1, PITPNM2, STARD4, SMIM5, PPP1R2B, TBC1D3I, LRTM3, IHO1, PLCXD3, CENPW, C1QTNF9B,
GMNC, CLTA, KLK3, NUTM2F, GJC2, ZWILCH, APLN, ZC3H11C, GATA6, GPR62, SMPX, PRG4, LHFPL6, PTGDR
